Organism: Homo sapiens
Source: Harmonizome dataset CMAP Signatures of Differentially Expressed Genes for Small Molecules
Set type: small molecule perturbation
Association: gene-small molecule associations by differential expression of gene following small molecule perturbation
Measurement: gene expression by microarray

Increased expression (100):
CCN1 ARL15 SMAD3 PGPEP1 PPP1R15A ATXN1 KLHL24 PPP3R1 ATF3 UBQLN4 CISH SOX13 FOSL2 TRIO MAFB MED6 PMAIP1 MTCL2 SLC24A3 NCAPH2 TLR2 SLC7A11 PHLDA1 GPX2 BTN2A2
KAT5 ETNK2 SLC25A21 LRP5 ST3GAL5 YLPM1 MITF OR7E156P MGLL AREG SND1-IT1 SUPT6H CCDC186 ADCY3 INHBE EXOC7 TGFBI ARL2BP NFKB2 DTNA BIN1 CBX7 TNK1 DYNC1LI2 CYP1A1
VEGFA SLC6A6 ZNF76 EPB41L5 LOC644450 SNORA21 MYO1B MYOF KCNN4 GMEB2 COA1 ERN2 RPS11 TEAD3 STXBP6 DESI2 PAPOLA CYP1B1 PCM1 RABGAP1L ZYX IRS2 RPS6KA5 SHB FOXO1
NGLY1 SAMD4A SUN2 ASTN2 LPIN1 FGD6 TGM2 ATP9A TRAK1 SRF TIPARP ZNF451 KRT15 DUSP4 ARHGDIB ABCA5 ALOX15 DOCK1 PMS2P2 PSTPIP2 ICOSLG TGFB2 CRISPLD2 SCML2 LAMB3

Decreased expression (98):
ACYP2, ADPRM, APOC1, ARMC7, ASH1L, BMP4, BTBD2, CCNE1, CCP110, CEBPA, CIAO3, CLSPN, CORO1A, CRBN, CTSV, EHD3, EIF5A2, ENTPD7, FANCE, FBRS, FOXC1, FPGT, FRS2, GNAZ, GNB1L,
GPRASP3, GSTM2, H2AC17, H2AC6, H2BC6, H2BC7, HELLS, HPS6, IGFLR1, IMPACT, INF2, IRF7, JRKL, KAT2B, KCTD20, KDM5C, KLHL26, LINC00115, MAP6D1, MAPK3, MOGS, MOSPD3, MRNIP, MTERF1, NDUFAF7,
NKAIN1, PARD6A, PARP12, PHC1, PHKG2, PHLDA3, PLD3, PRKRIP1, QTRT1, RBL1, RBM14, RP2, RPGR, RPS6KA4, SESN1, SLC27A6, SLC31A1, SLC35A5, SMAD7, SMCO4, STEEP1, STX5, SULT1A2, SUV39H2, TEDC2,
TEX264, TKFC, TMEM132A, TMEM183A, TRIM45, TRIM5, TRIM52, TRMT13, TSPAN1, TUBA4A, TUBB2A, TUBB3, WDR91, ZC3H3, ZDHHC18, ZKSCAN3, ZNF324, ZNF468, ZNF552, ZNF557, ZNF586, ZNF813, ZNHIT2

Gene list: 5252917-944
